Organism: Homo sapiens
Source: Harmonizome dataset Tahoe Therapeutics Tahoe 100M Perturbation Atlas
Set type: drug perturbation
Association: gene-drug perturbation associations by differential expression of gene following drug perturbation
Measurement: gene expression by RNA-seq

Increased expression (100):
- VCL (vinculin)
- ZSWIM6 (zinc finger SWIM-type containing 6)
- AKAP12 (A-kinase anchoring protein 12)
- FMN1 (formin 1)
- TLE4 (TLE family member 4, transcriptional corepressor)
- LGR5 (leucine rich repeat containing G protein-coupled receptor 5)
- GLCCI1 (glucocorticoid induced 1)
- ANTXR1 (ANTXR cell adhesion molecule 1)
- THBS1 (thrombospondin 1)
- TIMP3 (TIMP metallopeptidase inhibitor 3)
- MCL1 (MCL1 apoptosis regulator, BCL2 family member)
- HOMER1 (homer scaffold protein 1)
- MYO1E (myosin IE)
- SP100 (SP100 nuclear body protein)
- RNF213 (ring finger protein 213)
- PDE3A (phosphodiesterase 3A)
- MYH9 (myosin heavy chain 9)
- NPAS2 (neuronal PAS domain protein 2)
- PTPRD (protein tyrosine phosphatase receptor type D)
- PTPRE (protein tyrosine phosphatase receptor type E)
- ITGA2 (integrin subunit alpha 2)
- IGFBP3 (insulin like growth factor binding protein 3)
- STK38L (serine/threonine kinase 38 like)
- BPTF (bromodomain PHD finger transcription factor)
- PLPP1 (phospholipid phosphatase 1)
- STAT3 (signal transducer and activator of transcription 3)
- NFAT5 (nuclear factor of activated T cells 5)
- STAT1 (signal transducer and activator of transcription 1)
- NR4A3 (nuclear receptor subfamily 4 group A member 3)
- LPP (LIM domain containing preferred translocation partner in lipoma)
- SETBP1 (SET binding protein 1)
- FLT1 (fms related receptor tyrosine kinase 1)
- PLAT (plasminogen activator, tissue type)
- PRKCA (protein kinase C alpha)
- EGR1 (early growth response 1)
- IMMP2L (inner mitochondrial membrane peptidase subunit 2)
- AEBP2 (AE binding protein 2)
- SRRM2 (serine/arginine repetitive matrix 2)
- SPTAN1 (spectrin alpha, non-erythrocytic 1)
- PLOD2 (procollagen-lysine,2-oxoglutarate 5-dioxygenase 2)
- TPM1 (tropomyosin 1)
- TPST1 (tyrosylprotein sulfotransferase 1)
- FERMT2 (FERM domain containing kindlin 2)
- MACF1 (microtubule actin crosslinking factor 1)
- TMTC2 (transmembrane O-mannosyltransferase targeting cadherins 2)
- ANKS1A (ankyrin repeat and sterile alpha motif domain containing 1A)
- ADAMTS9 (ADAM metallopeptidase with thrombospondin type 1 motif 9)
- PITPNC1 (phosphatidylinositol transfer protein cytoplasmic 1)
- ASPH (aspartate beta-hydroxylase)
- BABAM2 (BRISC and BRCA1 A complex member 2)
- EXT1 (exostosin glycosyltransferase 1)
- SLIT2 (slit guidance ligand 2)
- PDLIM5 (PDZ and LIM domain 5)
- DNM3 (dynamin 3)
- EXOC4 (exocyst complex component 4)
- BCAS3 (BCAS3 microtubule associated cell migration factor)
- ACTG1 (actin gamma 1)
- STXBP4 (syntaxin binding protein 4)
- DUSP10 (dual specificity phosphatase 10)
- FNDC3A (fibronectin type III domain containing 3A)
- FAM107B (family with sequence similarity 107 member B)
- TRIO (trio Rho guanine nucleotide exchange factor)
- GAPDH (glyceraldehyde-3-phosphate dehydrogenase)
- EIF2AK2 (eukaryotic translation initiation factor 2 alpha kinase 2)
- GOLGB1 (golgin B1)
- RIGI (RNA sensor RIG-I)
- GPC5 (glypican 5)
- CEMIP2 (cell migration inducing hyaluronidase 2)
- EGFR (epidermal growth factor receptor)
- DPH6 (diphthamine biosynthesis 6)
- COL4A1 (collagen type IV alpha 1 chain)
- DNMBP (dynamin binding protein)
- DNAJA1 (DnaJ heat shock protein family (Hsp40) member A1)
- HSPA8 (heat shock protein family A (Hsp70) member 8)
- NPM1 (nucleophosmin 1)
- PCDH17 (protocadherin 17)
- SPTBN1 (spectrin beta, non-erythrocytic 1)
- SIK2 (salt inducible kinase 2)
- ACTN1 (actinin alpha 1)
- THSD4 (thrombospondin type 1 domain containing 4)
- PALLD (palladin, cytoskeletal associated protein)
- SMAD3 (SMAD family member 3)
- EEF2 (eukaryotic translation elongation factor 2)
- FHL2 (four and a half LIM domains 2)
- SLC38A2 (solute carrier family 38 member 2)
- PTPRM (protein tyrosine phosphatase receptor type M)
- ITPRID2 (ITPR interacting domain containing 2)
- PDE10A (phosphodiesterase 10A)
- SMYD3 (SET and MYND domain containing 3)
- UNC5C (unc-5 netrin receptor C)
- HIVEP2 (HIVEP zinc finger 2)
- LIMA1 (LIM domain and actin binding 1)
- MYO9A (myosin IXA)
- EEF1A1 (eukaryotic translation elongation factor 1 alpha 1)
- GREM2 (gremlin 2, DAN family BMP antagonist)
- DNAH14 (dynein axonemal heavy chain 14)
- BRD2 (bromodomain containing 2)
- PCBP3 (poly(rC) binding protein 3)
- NFE2L1 (NFE2 like bZIP transcription factor 1)
- AGAP1 (ArfGAP with GTPase domain, ankyrin repeat and PH domain 1)

Decreased expression (100):
DDX1, IGF2, PTMA, VIM, COL3A1, NUCKS1, FAM13A, COL1A1, HELZ, RPL35A, RPS24, WDR45B, NAMPT, RBPJ, RPLP1, KMT2C, KDM3A, ARID4B, NPEPPS, TAF1D, RBMS3, NDRG1, UBR5, TOMM20, SETD5,
HSP90AB1, MARCHF6, HSPA5, MDM2, PRRC2C, PTK2, DTNA, MEIS2, SCD, RPL34, SPAG9, GNAS, P4HB, RAD21, PABPC1, FNDC3B, MED13, RPL19, ZNF292, LCORL, OGA, QKI, C1orf21, RNF145, B2M,
RBM39, WSB1, CSDE1, WAC, NUP58, GULP1, MEF2A, LMNA, USP3, SLC25A36, SEC31A, SYT1, DCAF7, BIRC6, CLTC, PCDH9, FKBP10, ZMYM2, KPNB1, RPS6, VDAC1, GPBP1, ACBD3, DSCAM, CDC27,
RPL7, CCDC47, MAP1B, AKT3, PPM1D, POU2F1, XPR1, RFX7, MAP3K2, SCAF11, FXR1, PUM2, PKM, CEP95, EYA1, SRP54, NAP1L1, SLC8A1, RTN4, HIF1A, NUFIP2, ADNP, IRF2BP2, HMGB2, UBE2D3

Gene list: HI-TOPK-032_CHP-212
HI-TOPK-032 perturbation in CHP-212 cell line (Tahoe Therapeutics)
